Gene set: CPC012 PC3 6H-vorinostat-10.0
Species: Homo sapiens
Database: Enrichr library LINCS L1000 Chem Pert
Set type: genes differentially expressed after treatment with a drug or compound
Resource: https://clue.io/

Up-regulated or higher (131):
- DDR1 (discoidin domain receptor tyrosine kinase 1)
- AP1S2 (adaptor related protein complex 1 subunit sigma 2)
- NCR3 (natural cytotoxicity triggering receptor 3)
- GABRA6 (gamma-aminobutyric acid type A receptor subunit alpha6)
- CCDC144A (coiled-coil domain containing 144A)
- COPZ2 (coat protein complex I subunit zeta 2)
- ATXN2L (ataxin 2 like)
- NRXN2 (neurexin 2)
- MEIS3P1 (Meis homeobox 3 pseudogene 1)
- DNMT3L (DNA methyltransferase 3 like)
- PROS1 (protein S)
- ISOC1 (isochorismatase domain containing 1)
- KDM4A (lysine demethylase 4A)
- CALCRL (calcitonin receptor like receptor)
- KIR3DL1 (killer cell immunoglobulin like receptor, three Ig domains and long cytoplasmic tail 1)
- CALM3 (calmodulin 3)
- GYG2 (glycogenin 2)
- TMEM97 (transmembrane protein 97)
- CCKBR (cholecystokinin B receptor)
- CTRB2 (chymotrypsinogen B2)
- TAF7L (TATA-box binding protein associated factor 7 like)
- ARID1A (AT-rich interaction domain 1A)
- CETN1 (centrin 1)
- UBE2C (ubiquitin conjugating enzyme E2 C)
- MSX1 (msh homeobox 1)
- MPIG6B (megakaryocyte and platelet inhibitory receptor G6b)
- AHCYL2 (adenosylhomocysteinase like 2)
- DHRS12 (dehydrogenase/reductase 12)
- ADCK2 (aarF domain containing kinase 2)
- ZNF586 (zinc finger protein 586)
- CORO1A (coronin 1A)
- PTPRC (protein tyrosine phosphatase receptor type C)
- EI24 (EI24 autophagy associated transmembrane protein)
- ADH5 (alcohol dehydrogenase 5 (class III), chi polypeptide)
- DICER1 (dicer 1, ribonuclease III)
- CRISP1 (cysteine rich secretory protein 1)
- ATP6V1F (ATPase H+ transporting V1 subunit F)
- ARHGAP22 (Rho GTPase activating protein 22)
- DHX38 (DEAH-box helicase 38)
- PRCP (prolylcarboxypeptidase)
- CXCL3 (C-X-C motif chemokine ligand 3)
- AKR1C3 (aldo-keto reductase family 1 member C3)
- PAGR1 (PAXIP1 associated glutamate rich protein 1)
- PLS1 (plastin 1)
- AKR1C2 (aldo-keto reductase family 1 member C2)
- REX1BD (required for excision 1-B domain containing)
- CA5BP1 (carbonic anhydrase 5B pseudogene 1)
- NAXD (NAD(P)HX dehydratase)
- APOE (apolipoprotein E)
- CD3E (CD3 epsilon subunit of T-cell receptor complex)
- GNB5 (G protein subunit beta 5)
- FOXC2 (forkhead box C2)
- LAMA3 (laminin subunit alpha 3)
- FBXO24 (F-box protein 24)
- EXT2 (exostosin glycosyltransferase 2)
- GADD45A (growth arrest and DNA damage inducible alpha)
- ASIP (agouti signaling protein)
- ADAR (adenosine deaminase RNA specific)
- CYP2A6 (cytochrome P450 family 2 subfamily A member 6)
- NQO1 (NAD(P)H quinone dehydrogenase 1)
- NR0B1 (nuclear receptor subfamily 0 group B member 1)
- CAPN9 (calpain 9)
- CACNA1D (calcium voltage-gated channel subunit alpha1 D)
- LEPR (leptin receptor)
- C1QB (complement C1q B chain)
- FBXL14 (F-box and leucine rich repeat protein 14)
- TGM2 (transglutaminase 2)
- CPA2 (carboxypeptidase A2)
- NABP2 (nucleic acid binding protein 2)
- HOMER3 (homer scaffold protein 3)
- EXOC7 (exocyst complex component 7)
- EDA (ectodysplasin A)
- GRTP1 (growth hormone regulated TBC protein 1)
- CMAS (cytidine monophosphate N-acetylneuraminic acid synthetase)
- CXCL5 (C-X-C motif chemokine ligand 5)
- FOSL2 (FOS like 2, AP-1 transcription factor subunit)
- HIC2 (HIC ZBTB transcriptional repressor 2)
- NUDCD3 (NudC domain containing 3)
- KLHL35 (kelch like family member 35)
- EXOG (exo/endonuclease G)
- NR3C1 (nuclear receptor subfamily 3 group C member 1)
- ANKRA2 (ankyrin repeat family A member 2)
- CALD1 (caldesmon 1)
- STUM (stum, mechanosensory transduction mediator homolog)
- GOLGB1 (golgin B1)
- GRK6 (G protein-coupled receptor kinase 6)
- ARL4C (ARF like GTPase 4C)
- CCND1 (cyclin D1)
- GNL3L (G protein nucleolar 3 like)
- FGFR1 (fibroblast growth factor receptor 1)
- NBR1 (NBR1 autophagy cargo receptor)
- CAPRIN1 (cell cycle associated protein 1)
- ABRAXAS2 (abraxas 2, BRISC complex subunit)
- CD33 (CD33 molecule)
- WASHC3 (WASH complex subunit 3)
- ARHGAP28 (Rho GTPase activating protein 28)
- FBXL12 (F-box and leucine rich repeat protein 12)
- VCAM1 (vascular cell adhesion molecule 1)
- CD4 (CD4 molecule)
- C1QA (complement C1q A chain)
- PTK2B (protein tyrosine kinase 2 beta)
- DNAH3 (dynein axonemal heavy chain 3)
- CDKN2A (cyclin dependent kinase inhibitor 2A)
- MTERF3 (mitochondrial transcription termination factor 3)
- ANAPC5 (anaphase promoting complex subunit 5)
- CA12 (carbonic anhydrase 12)
- NOTCH1 (notch receptor 1)
- KDM4B (lysine demethylase 4B)
- BFSP2 (beaded filament structural protein 2)
- IGHM (immunoglobulin heavy constant mu)
- ETAA1 (ETAA1 activator of ATR kinase)
- MELK (maternal embryonic leucine zipper kinase)
- MEST (mesoderm specific transcript)
- CAPN10 (calpain 10)
- CCND2 (cyclin D2)
- APAF1 (apoptotic peptidase activating factor 1)
- DPT (dermatopontin)
- STX1A (syntaxin 1A)
- CD8B (CD8 subunit beta)
- CCR9 (C-C motif chemokine receptor 9)
- GOLGA1 (golgin A1)
- CHMP4A (charged multivesicular body protein 4A)
- ALDH7A1 (aldehyde dehydrogenase 7 family member A1)
- AQP4 (aquaporin 4)
- OGFRL1 (opioid growth factor receptor like 1)
- CHRDL1 (chordin like 1)
- NRG1 (neuregulin 1)
- FZD9 (frizzled class receptor 9)
- ANGEL2 (angel homolog 2)
- PPARG (peroxisome proliferator activated receptor gamma)
- NR0B2 (nuclear receptor subfamily 0 group B member 2)

Down-regulated or lower (74):
AK2 AKT1 ALMS1 ALX3 AMACR ARHGAP25 ARHGAP32 ASGR1 ATP2A3 AUH BCHE BHLHE40 BMP7 BTK C1orf56 C2CD2 CADM4 CASP3 CDK5RAP3 CISD1 CLASP1 CLDN7 CLN5 COX7A2 CROCC
CSPG5 CXCR4 CYP2A7P1 DAXX DDX3X DEGS1 DMAC2L DMP1 DNAJC4 DNM2 ELAVL1 EPO ESD FAT1 FGA FOXG1 GAPDH GBX1 GNPDA1 GPR161 H3C8 HAX1 HBB HFE HILPDA
HLA-DMA JMJD6 L1CAM L1TD1 LINC01565 LSM14A LYRM1 MAPKAPK2 METRN NPBWR2 NUP133 NUSAP1 OARD1 PCM1 PSMD2 PUM2 RECK RFX5 RUVBL1 SH3BP5 TRIB1 TSPAN4 VAV3 ZNF473
